# 15-delta prostaglandin J2-1172

Organism: Homo sapiens
Source: Harmonizome dataset CMAP Signatures of Differentially Expressed Genes for Small Molecules
Set type: small molecule perturbation
Association: gene-small molecule associations by differential expression of gene following small molecule perturbation
Measurement: gene expression by microarray

Increased expression (100):
BAG3, GCLM, DNAJB1, CXCL2, STX5, PPID, TUBB2A, PSAT1, AP2A2, EIF5, TWF1, STK17A, MYO10, MIR22HG, UBB, ARK2N, ME1, ZSCAN26, FOSL1, MYO1B, ATP6V1A, PIGO, HSPA4L, HSPA8, DNAJA1,
HSP90AA1, KIAA0753, APOC1, NQO1, APOL2, PHTF1, OSER1, SLC48A1, ZNF222, SENP5, CTH, SLC31A1, EPHX1, RNF6, TXNRD1, IL27RA, CREM, ABHD3, HSPA6, VAC14, NR2C1, HTATIP2, CCPG1, NEAT1, CASP4,
SLC7A11, ZBTB39, MBNL2, CD84, SPACA9, ANXA2, MAFF, KCTD20, DNAJB4, RIT1, MED20, NSFL1C, CHORDC1, SQSTM1, TRAFD1, DOHH, ATRX, MOB3B, HSPH1, STIP1, HMOX1, SLC11A1, KANSL1L, KLF6, GDAP1,
FTH1, HOXA1, PCYT1A, ZNF211, GSR, GABARAPL1, EWSR1, ID3, BUB1, OR10J1, SLC39A9, CSNK1E, PGM3, SEC24D, PIR, UNKL, FTH1P5, NXPE3, PLEKHM1, DNAJA4, BRF2, TFEC, PGD, TSPYL2, LZTS3

Decreased expression (99):
- ADRB2 (adrenoceptor beta 2)
- ANKRD36 (ankyrin repeat domain 36)
- ANKRD55 (ankyrin repeat domain 55)
- ANP32A-IT1 (ANP32A intronic transcript 1)
- ANTKMT (adenine nucleotide translocase lysine methyltransferase)
- ARHGAP4 (Rho GTPase activating protein 4)
- ARID5B (AT-rich interaction domain 5B)
- ASTE1 (asteroid structure-specific endonuclease 1)
- AURKB (aurora kinase B)
- BBS10 (Bardet-Biedl syndrome 10)
- BCL11A (BCL11 transcription factor A)
- BCOR (BCL6 corepressor)
- C11orf21 (chromosome 11 open reading frame 21)
- CACNA2D3 (calcium voltage-gated channel auxiliary subunit alpha2delta 3)
- CAD (carbamoyl-phosphate synthetase 2, aspartate transcarbamylase, and dihydroorotase)
- CCDC86 (coiled-coil domain containing 86)
- CCL2 (C-C motif chemokine ligand 2)
- CCZ1B (CCZ1B vacuolar protein trafficking and biogenesis associated)
- CD1D (CD1d molecule)
- CD69 (CD69 molecule)
- CGREF1 (cell growth regulator with EF-hand domain 1)
- CHST2 (carbohydrate sulfotransferase 2)
- CLDN15 (claudin 15)
- CLSPN (claspin)
- CLTCL1 (clathrin heavy chain like 1)
- CORO7 (coronin 7)
- DIXDC1 (DIX domain containing 1)
- EGR2 (early growth response 2)
- ENDOG (endonuclease G)
- ENTR1 (endosome associated trafficking regulator 1)
- EXOSC5 (exosome component 5)
- GFI1 (growth factor independent 1 transcriptional repressor)
- GPD1L (glycerol-3-phosphate dehydrogenase 1 like)
- GRAMD1B (GRAM domain containing 1B)
- GTPBP6 (GTP binding protein 6)
- HDAC5 (histone deacetylase 5)
- HEMK2 (HemK methyltransferase 2, ETF1 glutamine and histone H4 lysine)
- HIRA (histone cell cycle regulator)
- HLX (H2.0 like homeobox)
- IFI6 (interferon alpha inducible protein 6)
- IL4R (interleukin 4 receptor)
- IMPDH1 (inosine monophosphate dehydrogenase 1)
- INAVA (innate immunity activator)
- IPO4 (importin 4)
- IRF8 (interferon regulatory factor 8)
- KIAA0930 (KIAA0930)
- KLF13 (KLF transcription factor 13)
- LAMP5 (lysosome associated membrane protein 5)
- LGR4 (leucine rich repeat containing G protein-coupled receptor 4)
- LPCAT1 (lysophosphatidylcholine acyltransferase 1)
- MAGEF1 (MAGE family member F1)
- MBTD1 (mbt domain containing 1)
- MCM3AP-AS1 (MCM3AP antisense RNA 1)
- METTL8 (methyltransferase 8, tRNA N3-cytidine)
- MICAL1 (microtubule associated monooxygenase, calponin and LIM domain containing 1)
- MLC1 (modulator of VRAC current 1)
- MS4A6A (membrane spanning 4-domains A6A)
- MYC (MYC proto-oncogene, bHLH transcription factor)
- NFE2 (nuclear factor, erythroid 2)
- NR1D2 (nuclear receptor subfamily 1 group D member 2)
- PFAS (phosphoribosylformylglycinamidine synthase)
- PIK3C2B (phosphatidylinositol-4-phosphate 3-kinase catalytic subunit type 2 beta)
- PIM2 (Pim-2 proto-oncogene, serine/threonine kinase)
- POLR1G (RNA polymerase I subunit G)
- PPP1R14B (protein phosphatase 1 regulatory inhibitor subunit 14B)
- PRRG4 (proline rich and Gla domain 4)
- PRTN3 (proteinase 3)
- PSRC1 (proline and serine rich coiled-coil 1)
- PTPRCAP (protein tyrosine phosphatase receptor type C associated protein)
- PUS7 (pseudouridine synthase 7)
- REXO4 (RNA exonuclease 4)
- RFWD3 (ring finger and WD repeat domain 3)
- RGS19 (regulator of G protein signaling 19)
- RNF144A (ring finger protein 144A)
- RNF44 (ring finger protein 44)
- RRS1 (regulator of ribosome synthesis 1)
- RSAD1 (radical S-adenosyl methionine domain containing 1)
- SLC25A10 (solute carrier family 25 member 10)
- SLC25A22 (solute carrier family 25 member 22)
- SPECC1L (sperm antigen with calponin homology and coiled-coil domains 1 like)
- SPRY1 (sprouty RTK signaling antagonist 1)
- STEEP1 (STING1 ER exit protein 1)
- STN1 (STN1 subunit of CST complex)
- STX10 (syntaxin 10)
- SUN2 (Sad1 and UNC84 domain containing 2)
- TAF4B (TATA-box binding protein associated factor 4b)
- TEDC2 (tubulin epsilon and delta complex 2)
- TERT (telomerase reverse transcriptase)
- THBS4 (thrombospondin 4)
- TMC6 (transmembrane channel like 6)
- TSEN2 (tRNA splicing endonuclease subunit 2)
- TWNK (twinkle mtDNA helicase)
- UBQLN4 (ubiquilin 4)
- UPB1 (beta-ureidopropionase 1)
- URB2 (URB2 ribosome biogenesis homolog)
- WDR3 (WD repeat domain 3)
- WT1-AS (WT1 antisense RNA)
- ZDHHC11 (zDHHC palmitoyltransferase 11)
- ZNF248 (zinc finger protein 248)
